# quinethazone-4529

Organism: Homo sapiens
Source: Harmonizome dataset CMAP Signatures of Differentially Expressed Genes for Small Molecules
Set type: small molecule perturbation
Association: gene-small molecule associations by differential expression of gene following small molecule perturbation
Measurement: gene expression by microarray

Increased expression (97):
ACOT11, ADCK2, AFF3, AFF4, AKT2, ARID3A, ASCL1, ATXN2L, BEX1, CACNA2D1, CADM4, CEACAM7, CHI3L2, CNGA1, CYP2W1, DCLK2, DDX28, DGCR5, DOP1B, EDA, ELAC2, EPM2A, FBXO22, FGF5, FGFR1,
FILIP1L, FLT4, FPR1, FYB1, GAS7, GATA3, GK, GNG3, GPLD1, GSTCD, H2AC4, HSD17B6, ITGA2B, ITGB1, JUND, KCNJ12, KCTD13, KIF5C, LRP1, MDFI, MEGF9, MINAR1, MON2, MRPL41, MUC4,
MVB12B, MYL3, NCOR2, NECTIN1, NFX1, NOL4, NPRL2, NTF3, ORC5, OSGIN2, PDE11A, PDGFA, PDK4, PDPR, PECAM1, PILRA, PPP2R5A, PRUNE2, PTGER3, RALGPS2, RBMS2, RERE, RFPL3S, RHEB, RUNX1,
SCN3A, SDHD, SEMA5A, SLC7A8, SORBS2, SOS2, SPRR2B, TAP2, TBC1D2B, TFAP4, THNSL1, THPO, TLE1, TNFRSF25, TNK2, UBE2B, WT1, ZC2HC1C, ZNF287, ZNF573, ZSCAN18, ZXDB

Decreased expression (99):
AAAS AGMAT AGPAT4 ALDH2 ALPK1 ANKZF1 ANXA2P1 AP1S1 ARHGEF26 ASH1L ATXN2 AXIN1 BCKDHA CBX4 CDH7 CHRNB1 CLIC3 CNIH3 CNN2 CNTLN CPLANE1 CYBRD1 CYP2R1 EDIL3 ELP6
EMSY FAABTP FBRS FBXW12 FBXW7 FMO4 FOXN2 FUT1 GLS2 GMIP GRTP1 GTF2A1 GUSBP3 H2AC15 H3C8 HDAC5 HIRA HOXA6 HSD17B8 HYAL3 KCNJ2 KCNJ8 KDM5C KLF3 LOC390998
LRRC37A3 LZTR1 MBTD1 METTL25B MON1B MRNIP MT1HL1 MTHFSD MYO1F NKX3-2 NOCT NOD1 NPFFR1 PDE12 PHKG2 PLAC1 PLEKHA6 PRR7 PTPRS RBM38 RGCC RGP1 RHBDF2 RPS17P5 SDC3
SETBP1 SLC12A7 SLC29A2 SMR3A STARD5 STON1 SUGP1 SULT1A2 TAB1 TBC1D8B THOC6 TNRC6B TUBG2 ULBP2 USB1 USP20 VEGFB VPS33A XRCC3 ZBTB39 ZFAND3 ZNF205 ZNF446 ZNF510
